Organism: Homo sapiens
Source: CM4AI KOLF21J CRISPRi Gene Perturbation Atlas, Harmonizome

Up-regulated genes (249):
ACR, ADAD2, ADAM33, ADAMTS6, ADAMTSL2, ADGRG1, AGXT2, AHSG, AKR7A2, ALLC, AMDHD1, ANKRD30B, ANKRD62, ANXA9, APOF, ARIH2, ARL5C, ASB14, ASB4, ASCL1, ATAD3C, ATG3, ATRNL1, BAG6, BDKRB1,
BRI3, BTNL2, C11orf87, C5AR2, CAB39L, CARD6, CBY2, CCDC163, CCN3, CD27, CD5, CEACAM8, CFAP141, CFAP206, CFAP65, CFL1, CFP, CHADL, CHCHD2, CHCT1, CHP1, CHURC1, CIBAR2, CIZ1, CLEC3A,
CLEC4G, CLEC9A, CLNK, CLXN, CNOT10, CNOT6L, CNTFR, COXFA4L2, CPB2, CPN2, CRYAA, CXCL16, CYP2C18, DAP, DCAF4L1, DDIT4, DDX20, DGKD, DMRT3, DYNAP, EBI3, EGR2, EIF4A1, ELOA2, ENDOU,
EPS15, EVPLL, F2RL2, FAM90A1, FAM9B, FCN3, FGFBP1, FOLR1, FOXS1, FTL, GABRA6, GAL3ST2, GATA5, GCSAM, GLT1D1, GNA15, GNG8, GOLGA6L4, GOLGA8K, GRAPL, GRP, HCRTR1, HGD, HSPA1L, HUS1B,
ICE1, IL5RA, IL9R, ILF2, IRF5, ITGBL1, KCNC2, KCNJ2, KCNK4, KCNN4, KIF19, KLHL34, KRT13, LCT, LGALS14, LMO1, LMOD2, LY6G5C, LY96, MAGEA3, MAL, MAMDC4, MCCD1, MCHR2, MED28,
MEX3C, MIP, MLLT10, MOXD1, MRAS, MRPS16, MSMP, MT1M, MUC6, MXRA5, MYL3, NACA, NACAD, NCK2, NDP, NOP10, NPC1L1, NTAQ1, NUTM2F, OR2L2, OR8D4, OTOA, OTUD6A, PADI6, PATL2,
PCDH20, PCSK4, PDE1B, PENK, PF4V1, PHOSPHO1, PLB1, PLCXD3, PLET1, PLXNA1, PMCH, PNMA8C, PPP1R1C, PRB4, PRR20G, PTDSS2, QARS1, RAB33B, RABAC1, RANBP3L, RGPD4, RGPD6, RGS8, RGS9BP, RIOX1,
RLN3, RNASE11, RNF139, RNF222, RPL13A, RPLP0, RPLP2, RPS14, RPS15, RPS18, RPS19, RPS2, RPS3A, RPSA, RSAD2, SAMD5, SBSN, SCIN, SCN2B, SCRN1, SDR16C5, SF3B6, SFTA2, SGF29, SH2D6,
SH3TC2, SLC1A2, SLC22A9, SLC30A2, SLC5A7, SLC6A1, SLC6A8, SLC9A2, SPAAR, SPACA5, SPEGNB, SPO11, SRI, STMN4, SYTL4, TAMALIN, TBC1D28, TBX1, TBX2, TBX20, TCIM, TCP11, TEKT2, THSD1, TMEFF2,
TMEM156, TMEM59, TNNC1, TP53INP2, TPT1, TRIM77, TSPAN8, TSSK4, UGT2A1, UGT2B4, UPK3BL2, VMO1, VTCN1, VWC2L, WNT11, WNT7A, WNT9B, ZFP92, ZIM2, ZMYND12, ZNF266, ZNF462, ZNF569, ZPLD1

Silenced gene: NDUFB11
